Organism: Homo sapiens
Source: Enrichr library Drug Perturbations from GEO
Set type: genes differentially expressed after treatment with a drug or compound
Resource: http://www.ncbi.nlm.nih.gov/geo/

Up-regulated or higher (304):
AADACP1, AGBL3, AGXT2, AHR, AJUBA, ALPK3, AMOTL2, AMY2B, ANKRD1, ANKRD29, ANXA3, APOM, AQP10, ASH1L-AS1, ASIC3, ATG14, BIK, BIRC3, BMF, BST1, BTG2, C11orf71, C1QTNF1-AS1, C5orf46, CABYR,
CAPN10-DT, CARD9, CAV1, CAVIN2, CCL20, CCN1, CCN2, CDKN2B, CHST15, CIDEB, CLDN2, CLTCL1, CLTRN, CNN1, CRIM1, CRIP1, CRIP2, CRLF1, CRYM, CTF1, CTRB1, CTRB2, CTSE, CTSO, CTSV,
CXCL1, CXCL3, CXCL5, CXCL6, CYP1A1, DACT1, DACT2, DISC1, DLX6-AS1, DPP3, DUSP10, DUSP4, DUSP5, EFCAB12, EFEMP2, EGOT, EGR1, EID2B, ELOVL7, EMP3, EPHA5-AS1, EPM2AIP1, EPOP, ERP27, ERV3-2,
ETFRF1, FAM53C, FAXDC2, FBXL2, FGD4, FHL2, FKBP1B, FLJ46875, FLNC, FLVCR1-DT, FOS, FSCN1, GADD45B, GALNT10, GATA6-AS1, GDA, GLIPR2, GNAS-AS1, GOLGA8B, GPC4, GPNMB, GSTT2, GZMM, H2BC21, HCAR3,
HEG1, HEPH, HES6, HEY1, HLA-A, HLA-E, HOXA-AS2, HOXA1, HOXA4, HPN, HSD3B1, HSD3B7, ICAM1, IL17RB, IL18, IL32, INAVA, INHBB, IRF9, ISG15, ITGAV, JUNB, KCNJ8, KCTD11, KDM7A-DT,
KLF10, KLF4, KLRC1, KLRC3, LARP6, LEAP2, LEFTY2, LGR5, LINC00115, LINC00324, LINC00525, LINC00622, LOC100127891, LOC100130360, LOC100130837, LOC100130987, LOC100131564, LOC100134361, LOC100134822, LOC100147773, LOC100270804, LOC100288781, LOC100288911, LOC100289049, LOC100505481,
LOC100506076, LOC100506295, LOC100506563, LOC100506713, LOC100506725, LOC100506847, LOC100507315, LOC100507507, LOC100510224, LOC113230, LOC284242, LOC284513, LOC285628, LOC389332, LOC400756, LOC401317, LOC440149, LOC644656, LRG1, LTA4H, LYPD1, MAFF, MAFK, MATN3, MGAM,
MICAL2, MIR4453HG, MMP23B, MORC4, MPP1, MPP2, MROCKI, MSANTD1, MYL12B, MYOF, NAT2, NCF2, NDRG4, NEU1, NEXN, NMB, NPNT, NPPB, NQO1, NR0B2, NRIP3, NTN4, NUAK2, OGDH, OLFML3,
OPTN, ORAI3, OSR1, OXTR, PAN3-AS1, PARP12, PCSK5, PDE6G, PHOSPHO2, PIGZ, PIK3AP1, PIK3IP1, PLA2G4C, PLK2, POLD4, PPL, PPP1R12B, PPP1R13L, PPP1R15A, PRAG1, PROCA1, PRORSD1P, PRR34-AS1, PRR7, RAB17,
RAB3B, RASD1, RBM24, RDH5, RELB, RFX5, RND1, RNF139-DT, RPP25L, RRAS, RSRP1, RTL8C, RTN2, S100P, SAT1, SCAMP1-AS1, SCARNA15, SDC4, SERPINE2, SERTAD1, SH3BGRL2, SLC20A2, SLC27A3, SLC44A3, SLC48A1,
SLCO2B1, SNHG19, SNHG4, SOCS2, SP5, SPAG1, SPATA17, SPRYD4, SSUH2, STBD1, STK24-AS1, STMP1, STX11, SYT11, SYTL5, TBC1D8, TCTA, TFF1, TFPI2, THBS1, THUMPD3-AS1, TIGD1, TIGD7, TLE6, TMEM140,
TMEM158, TMEM38A, TNFAIP3, TNFAIP8, TNFRSF21, TNFRSF9, TNFSF9, TP53I3, TRIM23, TRIM31, TRIM68, TRIM74, TRPV1, TSPAN31, TUFT1, TXNDC16, TXNIP, UBD, UCA1, UPK3A, VMP1, VSIR, WDR47, YPEL5, ZBED11,
ZBED8, ZIC2, ZNF436-AS1, ZSWIM6

Down-regulated or lower (296):
ABCB10, ACOT7, ACOX3, ADK, AGL, ANAPC2, ANGPTL8, ANTKMT, AP2A2, AP3D1, APOO, ARFRP1, ARHGAP11A, ARHGEF39, ARL16, ASF1A, ASPM, ASPSCR1, ATAD3A, ATAD3B, ATG4B, B3GALT6, BCAT1, BOP1, BORA,
BRD1, BRD9, BYSL, C19orf25, C19orf48P, C6orf52, C9orf40, CAPN15, CBS, CCDC163, CCNA2, CCNB3, CCND1, CCNQ, CCT6B, CDC42EP1, CDC45, CDCA4, CDCA7, CDKN2C, CDT1, CEP63, CEP78, CHAC1, CHAF1A,
CHID1, CHLSN, CHMP6, CHRNA5, CLPTM1L, CMSS1, CNOT6, CRIPAK, CTH, CTXND1, CYB5D2, DAB1, DACH1, DBF4, DBNL, DDX55, DEPDC1, DHRS13, DHRSX, DIPK1B, DLEU2, DLGAP5, DNAJB6, DPH5, DPYSL2,
DTYMK, DUS1L, DUSP9, DUT, DVL1, E4F1, ECI1, EDF1, EEFSEC, EFNA5, EIF4EBP1, ELOVL6, EMC9, EPPK1, ETNPPL, EXOSC8, FADS1, FBRSL1, FBXW4, FRK, G2E3, GATD3, GCNA, GLIS2, GLYCTK,
GPAM, GPAT3, GPC6, GPR75, H1-2, H2AC11, H2AC16, H2AC19, H2AC6, H2AC7, H2BC10, H2BC12, H2BC12L, H2BC6, H2BC7, H2BC9, HADH, HAUS7, HDGFL2, HMGB1, HMGB3, HMGB3P1, HMMR, HOMER1, HP,
HPR, HSD17B7, IMMP1L, IMPACT, INPP5A, INTS2, IQSEC1, KBTBD7, KCTD5, KDM4B, KIF14, KIF15, KIF20A, KNG1, KYAT3, LHPP, LMNB1, LNP1, LOC100132167, LOC100289098, LOC100505912, LOC100506935, LOC100510175, LOC102606465, LOC440982,
LOX, LPCAT1, LRFN3, LRIG3, LRMDA, LRP8, LRPAP1, LRRC45, MAD1L1, MAL2, MARS1, MBOAT1, MCM5, MCRIP2, MDP1, MEN1, MGMT, MIR663AHG, MKI67, MND1, MRGPRF, MRPL12, MRPS34, MSANTD2, MSRA,
MT-ND6, MTA1, MTFP1, MUC15, MUM1, MYCBP2, NAA60, NACC2, NECAB3, NEU4, NF2, NNT-AS1, NOP14, NOVA1, NPM3, NR2C2, NR2F1, NSD2, NTHL1, NUDT6, NUF2, OMA1, PBK, PCOLCE2, PCSK9,
PDF, PEMT, PEPD, PFKL, PHF14, PHF19, PHTF1, PJVK, PLA2G7, PLK1, PNKP, POC1A, PPAN, PRR5, PSRC1, PTOV1, PUS1, PYCR1, PYCR3, RAB23, RAC3, RAD54L, RGP1, RNF126, RNF166,
RPL26L1, RRS1, RUMY4, RXRA, SAPCD2, SCRIB, SDC1, SDF2L1, SEC16A, SELENOO, SGSH, SH3GL1, SHANK3, SHMT2, SIVA1, SKI, SLC12A7, SLC19A1, SLC1A5, SLC25A10, SLC25A21, SLC25A6, SLC27A2, SLC38A11, SLC38A12,
SLC51B, SLC7A11, SMIM19, SNHG5, SNX10, SPC25, SSNA1, SSU72, STC2, STK32C, SUPT3H, SYNCRIP, TANGO2, TBC1D22A, TCF25, TEDC1, TEDC2, TENM2, TFDP1, THOP1, TMEM117, TMEM129, TMEM175, TMEM187, TMEM200A,
TMEM203, TMEM250, TOLLIP, TPGS1, TREX2, TRMU, UGT2B4, UNC50, UVSSA, XPOT, XRCC3, ZBTB14, ZBTB2, ZBTB8A, ZFP36L2, ZFP69B, ZFP91, ZNF165, ZNF23, ZNF385B, ZNF565

Set: ribavirin DB00811 human GSE23031 sample 2481
Study: GSE23031
